Set: BRD-K21680192_mitoxantrone_SKBR3_24_h_0.04_um
Species: Homo sapiens
Database: Harmonizome dataset LINCS L1000 CMAP Signatures of Differentially Expressed Genes for Small Molecules
Set type: small molecule perturbation
Association: gene-small molecule associations by differential expression of gene following small molecule perturbation
Measurement: gene expression by L1000 assay

Increased expression (115):
NAV2, TNFRSF9, CCL2, OPTN, ATP1B1, CCNE1, IKBKE, JCHAIN, MT1H, CBR3, CSRP1, LCN2, ACAT2, IL32, TNFSF10, NRIP1, DUSP5, KRT14, HPGD, CCL5, TNFAIP3, AMOTL2, PSMB8, TUBB2A, ICAM1,
CD38, DEPP1, PSMB9, HDAC9, LOXL1, SOD2, NIBAN1, SLC2A6, RIN2, FBLN1, SLC2A3, FGFR3, ATF3, ENC1, SDC4, CDKN1A, CEBPD, TYMP, LRRN3, FHL2, ADD3, PALLD, KRT5, 1060P11.3, CAV1,
DTL, RELB, TXNIP, KLK11, NFKBIA, CCNE2, TLE4, IFI27, BIRC3, JUNB, CCP110, MT2A, COL14A1, SGK1, EDN1, IRF1, DHRS2, SLC39A8, RNF19B, RASGRP1, SHC1, TRAF1, SOCS1, DMD, IL6ST,
ADM, TAP1, CXCL9, VIM, S100A7, MT1X, CD24, GCH1, PPP1R3C, SMAD3, IGFBP2, CXCL8, TNFAIP2, GBP1, GADD45A, TP63, DDX60, MT1G, PLAU, PLPP3, GATA6, TSKU, CCL20, RRM2, CSRP2,
MT1HL1, VCAM1, CTSS, COL5A2, CXCL10, CENPU, IGKV1-5, CXCL13, AMIGO2, SERPINB5, KLF4, ADRB2, MAFF, CA1, GZMA

Decreased expression (98):
CXCL14, MYO5C, AGR2, REG3A, HSPA8, PTPRC, SPEN, TCN1, GMDS, ASRGL1, SOX11, TGFB3, CRABP1, TFF1, ACTA2, RPS4Y1, LPXN, CSF1R, DACH1, DKK1, MSX1, SATB1, HOXC6, LPL, GRB7,
REG1A, POSTN, GRIA2, MGP, ARL6IP5, SCAND1, BCL6, ARG2, NPY1R, MAFB, SPDEF, DBN1, TFF3, PODXL, CD36, TPBG, VSIG4, ENPP1, KCTD12, TRPS1, EPCAM, C6orf62, OBSL1, NEBL, COL18A1,
TMSB15A, CD93, SELENOP, CD14, FABP4, RPS11, TGFBI, HSPA6, BAG3, CD200, DDX3Y, SPP1, CPE, XBP1, KIF20A, CRIP2, HOXA5, FXR1, NFIB, PROM1, GUCY1A1, ST6GAL1, VTCN1, PLEKHB1, SORL1,
SMARCA1, RAD51C, CD46, CTSC, BEX3, RGS1, CLEC11A, TMT1A, C1QB, PLK1, PCDH9, SLC6A14, CDC20, RGCC, CP, VWF, TYROBP, GNAI1, ASPN, ENPP2, VCAN, GRB14, SERPING1
